nifuroxazide-4835
Homo sapiens, Harmonizome dataset CMAP Signatures of Differentially Expressed Genes for Small Molecules

Set type: small molecule perturbation
Association: gene-small molecule associations by differential expression of gene following small molecule perturbation
Measurement: gene expression by microarray

Increased expression (98):
- ABCC3 (ATP binding cassette subfamily C member 3)
- ABHD4 (abhydrolase domain containing 4, N-acyl phospholipase B)
- AGAP2 (ArfGAP with GTPase domain, ankyrin repeat and PH domain 2)
- AKR1C1 (aldo-keto reductase family 1 member C1)
- AKR1C2 (aldo-keto reductase family 1 member C2)
- AKR1C3 (aldo-keto reductase family 1 member C3)
- ARC (activity regulated cytoskeleton associated protein)
- ARMCX2 (armadillo repeat containing X-linked 2)
- ASNS (asparagine synthetase (glutamine-hydrolyzing))
- ATF3 (activating transcription factor 3)
- ATF6B (activating transcription factor 6 beta)
- ATXN2L (ataxin 2 like)
- B9D1 (B9 domain containing 1)
- BAIAP3 (BAI1 associated protein 3)
- CBFA2T2 (CBFA2/RUNX1 partner transcriptional co-repressor 2)
- CD22 (CD22 molecule)
- CD8A (CD8 subunit alpha)
- CDK14 (cyclin dependent kinase 14)
- CEBPB (CCAAT enhancer binding protein beta)
- CES3 (carboxylesterase 3)
- CHAC1 (ChaC glutathione specific gamma-glutamylcyclotransferase 1)
- CHML (CHM like Rab escort protein)
- CLGN (calmegin)
- COL1A1 (collagen type I alpha 1 chain)
- CREM (cAMP responsive element modulator)
- DDIT3 (DNA damage inducible transcript 3)
- DDIT4 (DNA damage inducible transcript 4)
- DDR1-DT (DDR1 divergent transcript)
- EGR1 (early growth response 1)
- FABP3 (fatty acid binding protein 3)
- FCER1A (Fc epsilon receptor Ia)
- FLRT3 (fibronectin leucine rich transmembrane protein 3)
- FTH1 (ferritin heavy chain 1)
- FZD7 (frizzled class receptor 7)
- GCLM (glutamate-cysteine ligase modifier subunit)
- GNL3L (G protein nucleolar 3 like)
- GRB10 (growth factor receptor bound protein 10)
- GRIN1 (glutamate ionotropic receptor NMDA type subunit 1)
- GRM1 (glutamate metabotropic receptor 1)
- HMOX1 (heme oxygenase 1)
- HOXA4 (homeobox A4)
- HOXC10 (homeobox C10)
- IFI6 (interferon alpha inducible protein 6)
- IFNA14 (interferon alpha 14)
- IFRD1 (interferon related developmental regulator 1)
- INHBE (inhibin subunit beta E)
- IRF4 (interferon regulatory factor 4)
- KRAS (KRas proto-oncogene, GTPase)
- LAMB4 (laminin subunit beta 4)
- LMO2 (LIM domain only 2)
- MAFF (MAF bZIP transcription factor F)
- MAFG (MAF bZIP transcription factor G)
- MAP3K1 (mitogen-activated protein kinase kinase kinase 1)
- MAPK7 (mitogen-activated protein kinase 7)
- MID1 (midline 1)
- MR1 (major histocompatibility complex, class I-related)
- MTSS1 (MTSS I-BAR domain containing 1)
- NUPR1 (nuclear protein 1, transcriptional regulator)
- OR2B6 (olfactory receptor family 2 subfamily B member 6)
- OSGIN1 (oxidative stress induced growth inhibitor 1)
- PARVA (parvin alpha)
- PARVB (parvin beta)
- PDPR (pyruvate dehydrogenase phosphatase regulatory subunit)
- PLK3 (polo like kinase 3)
- PMAIP1 (phorbol-12-myristate-13-acetate-induced protein 1)
- PTHLH (parathyroid hormone like hormone)
- PXDC1 (PX domain containing 1)
- RASGRP2 (RAS guanyl releasing protein 2)
- RGS20 (regulator of G protein signaling 20)
- RPL23AP53 (ribosomal protein L23a pseudogene 53)
- RPS6KA2 (ribosomal protein S6 kinase A2)
- RUNX1 (RUNX family transcription factor 1)
- SENP6 (SUMO specific peptidase 6)
- SH3BP2 (SH3 domain binding protein 2)
- SLC1A4 (solute carrier family 1 member 4)
- SLC30A3 (solute carrier family 30 member 3)
- SLC43A1 (solute carrier family 43 member 1)
- SLC7A1 (solute carrier family 7 member 1)
- SLC7A11 (solute carrier family 7 member 11)
- SPAG8 (sperm associated antigen 8)
- SPEG (striated muscle enriched protein kinase)
- TAPBP (TAP binding protein)
- TASL (TLR adaptor interacting with endolysosomal SLC15A4)
- TGM2 (transglutaminase 2)
- TMT1A (thiol methyltransferase 1A)
- TNFRSF25 (TNF receptor superfamily member 25)
- TSPAN2 (tetraspanin 2)
- TTC33 (tetratricopeptide repeat domain 33)
- TUBA3C (tubulin alpha 3c)
- TXNRD1 (thioredoxin reductase 1)
- UBOX5 (U-box domain containing 5)
- VEGFA (vascular endothelial growth factor A)
- VLDLR (very low density lipoprotein receptor)
- VWA5A (von Willebrand factor A domain containing 5A)
- XRCC4 (X-ray repair cross complementing 4)
- ZNF516 (zinc finger protein 516)
- ZNF750 (zinc finger protein 750)
- ZSWIM1 (zinc finger SWIM-type containing 1)

Decreased expression (98):
- ALPK1 (alpha kinase 1)
- AP3B1 (adaptor related protein complex 3 subunit beta 1)
- ARAF (A-Raf proto-oncogene, serine/threonine kinase)
- ARHGEF17 (Rho guanine nucleotide exchange factor 17)
- ARL15 (ARF like GTPase 15)
- ARRB1 (arrestin beta 1)
- ARRB2 (arrestin beta 2)
- ASAP1-IT1 (ASAP1 intronic transcript 1)
- ASPHD1 (aspartate beta-hydroxylase domain containing 1)
- BBS7 (Bardet-Biedl syndrome 7)
- BCL9 (BCL9 transcription coactivator)
- BRINP3 (BMP/retinoic acid inducible neural specific 3)
- C1orf21 (chromosome 1 open reading frame 21)
- C8ORF60
- CAPRIN2 (caprin family member 2)
- CCZ1B (CCZ1B vacuolar protein trafficking and biogenesis associated)
- CDC37 (cell division cycle 37, HSP90 cochaperone)
- CENPQ (centromere protein Q)
- CEP70 (centrosomal protein 70)
- CLCN2 (chloride voltage-gated channel 2)
- CRELD1 (CRELD disulfide isomerase 1)
- CTDP1 (CTD phosphatase 1)
- DNAJC17 (DnaJ heat shock protein family (Hsp40) member C17)
- DNMT3B (DNA methyltransferase 3 beta)
- DSC2 (desmocollin 2)
- EAF2 (ELL associated factor 2)
- EMSY (EMSY transcriptional repressor, BRCA2 interacting)
- EPHX2 (epoxide hydrolase 2)
- ERCC2 (ERCC excision repair 2, TFIIH core complex helicase subunit)
- ERN2 (endoplasmic reticulum to nucleus signaling 2)
- FADS2 (fatty acid desaturase 2)
- FEM1C (fem-1 homolog C)
- GATA4 (GATA binding protein 4)
- GATC (glutamyl-tRNA amidotransferase subunit C)
- GINS4 (GINS complex subunit 4)
- GJA1 (gap junction protein alpha 1)
- GOLGA8B (golgin A8 family member B)
- GPATCH3 (G-patch domain containing 3)
- H2AC15 (H2A clustered histone 15)
- H2BC4 (H2B clustered histone 4)
- HOXC5 (homeobox C5)
- HSPA2 (heat shock protein family A (Hsp70) member 2)
- ITGA3 (integrin subunit alpha 3)
- KLF13 (KLF transcription factor 13)
- LMNB2 (lamin B2)
- LRP2 (LDL receptor related protein 2)
- LRRC8E (leucine rich repeat containing 8 VRAC subunit E)
- MAD1L1 (mitotic arrest deficient 1 like 1)
- MANBA (mannosidase beta)
- MCAT (malonyl-CoA-acyl carrier protein transacylase)
- MPDU1 (mannose-P-dolichol utilization defect 1)
- MTSS2 (MTSS I-BAR domain containing 2)
- NDUFAF7 (NADH:ubiquinone oxidoreductase complex assembly factor 7)
- NIPAL2 (NIPA like domain containing 2)
- OLFML2A (olfactomedin like 2A)
- OTUB2 (OTU deubiquitinase, ubiquitin aldehyde binding 2)
- OTUD3 (OTU deubiquitinase 3)
- P2RX4 (purinergic receptor P2X 4)
- PCDHB3 (protocadherin beta 3)
- PCDHB8 (protocadherin beta 8)
- PEX11A (peroxisomal biogenesis factor 11 alpha)
- PIAS3 (protein inhibitor of activated STAT 3)
- PLIN3 (perilipin 3)
- PRR14L (proline rich 14 like)
- PTCD2 (pentatricopeptide repeat domain 2)
- PYCR3 (pyrroline-5-carboxylate reductase 3)
- RIPK1 (receptor interacting serine/threonine kinase 1)
- RNF43 (ring finger protein 43)
- RPUSD2 (RNA pseudouridine synthase domain containing 2)
- SAMHD1 (SAM and HD domain containing deoxynucleoside triphosphate triphosphohydrolase 1)
- SCGB2A2 (secretoglobin family 2A member 2)
- SCN1B (sodium voltage-gated channel beta subunit 1)
- SGK1 (serum/glucocorticoid regulated kinase 1)
- SGPP1 (sphingosine-1-phosphate phosphatase 1)
- SLC17A2 (solute carrier family 17 member 2)
- SLC39A7 (solute carrier family 39 member 7)
- SLC67A1-AS (SLC67A1 antisense RNA)
- SMA4
- SMR3A (submaxillary gland androgen regulated protein 3A)
- SPINK5 (serine peptidase inhibitor Kazal type 5)
- STARD5 (StAR related lipid transfer domain containing 5)
- TBL1XR1 (TBL1X/Y related 1)
- TMEM212 (transmembrane protein 212)
- TOP6BL (TOP6B like initiator of meiotic double strand breaks)
- USP27X (ubiquitin specific peptidase 27 X-linked)
- WDR4 (WDR4 tRNA N7-guanosine methyltransferase non-catalytic subunit)
- ZBTB40 (zinc finger and BTB domain containing 40)
- ZBTB44 (zinc finger and BTB domain containing 44)
- ZBTB5 (zinc finger and BTB domain containing 5)
- ZNF134 (zinc finger protein 134)
- ZNF137P (zinc finger protein 137, pseudogene)
- ZNF253 (zinc finger protein 253)
- ZNF430 (zinc finger protein 430)
- ZNF510 (zinc finger protein 510)
- ZNF675 (zinc finger protein 675)
- ZNF701 (zinc finger protein 701)
- ZNF821 (zinc finger protein 821)
- ZW10 (zw10 kinetochore protein)
